Redirect Phagocytosis Non-Professional Phagocytes GSE89049 3
Homo sapiens, Enrichr library RNAseq Automatic GEO Signatures Human

Study: GSE89049
Set type: genes differentially expressed between conditions of a GEO RNA-seq study

Up-regulated or higher (250):
B4GALT5 CLDN4 RIGI ZNF697 MOB3C NAMPTP1 FNDC3B BCR MDM2 C2CD2 PCDHGB6 SLCO3A1 HIVEP2 TIPARP SERPINB1 ELF3 OTUD4 NINJ1 ZNFX1 HCAR2 GBP3 ZNF286A CXCL11 IER3 ICAM1
NFKBID NFKBIZ PANX1 FUT2 EEF1B2P3 EFNA1 CX3CL1 CSF2 SRXN1 CEBPB CXCL5 SAMD4A RP11-295K3.1 SLC39A14 IL1RN DDX5 ID1 LYPD5 KLF4 APOL6 RP11-2C24.9 BIRC2 DTX3L SERPINA1 FSAF1
LPCAT1 IKBKE MFHAS1 BIRC3 NFKBIA TLR2 ATP6V1G2-DDX39B CCL20 SMOC1 PLD1 AKR1C1 SLC6A6 KRT6B STXBP5 BTG3 HIF1A TRAF3 WWC1 HCAR3 CLP1 GFPT2 IFIT3 SHB NAMPT LACC1
RBM15 MYC SOD2 CLDN15 PDP1 CCND3 POU5F2 IFIH1 FGF2 PRPF38B TNFAIP8 NAB1 GBP4 RIPK2 OVOL1 RBBP6 NFATC1 TNFRSF10B DASS-161H22.6 LTB ICOSLG DNMBP CSGALNACT1 RBM39 PLEKHA3
PLAUR SLC25A37 TRIM47 OASL SIX4 PPTC7 PMAIP1 IFNGR1 SIX1 RELB MAP2K3 UST IL7R ZFP36 IL1B GATA6 F3 CXCL10 CCNL1 NCOA7 STC1 C1QTNF1 DDX28 MCL1 SLC7A11
ASB7 HBEGF KDM4C PTPRH NAV3 SDC4 HDAC4 ZC3HAV1 PPIF NFKB1 TRAF2 REL AIRIM IL6 RUMY2 SAT1 EPGN APOL2 TRIM25 BRD2 PTP4A1 PLAU ZC3H12C SYPL1 TP53RK
TRIB1 PI3 CSF3 NECTIN4 BCL3 NFKB2 IFIT1 IFIT2 RP11-598P20.5 TRIM16 TTC13 CCL2 CXCL3 SHISA2 CDC42EP2 PCF11 QNG1 TNFAIP6 ZBTB24 NFKBIE IFIT5 IRAK2 STAT5A SEMA4B DUSP16
AQP3 SBNO2 NR1D1 B4GALT1 CXCL1 ZC3H12A GRAMD1B IRF1 ITPKC TANC2 RNF152 EFCAB10 CDV3 PMF1-BGLAP SERPINB9 WTAP MYLIP IFI44 PHLDA1 OSMR CEP83 NUFIP2 DDX3X PIM3 CXCL8
CLIC4 KAZALD1 STEAP2 EPAS1 PELI1 CXCL6 RPS6KA3 C6orf132 GCH1 RP11-443P15.2 TAP1 IRF2 SHISAL1 XBP1 KSR1 NPIPA5 NPM1P9 EVA1C MIDN DRAM1 CFB ST3GAL1 VHL ZNF770 SERPINA3
ANKAR EREG SMAD3 FCHSD2 EDRF1 RAB3IP NSRP1 RPL14P1 SMOX IRAK3 GALNT4 CCDC71L PTX3 NOCT KYNU CAVIN2 TTC9C TNFAIP2 LIF CXCL2 TNIP1 CYLD TNFAIP3 CSTF3 CD83

Down-regulated or lower (250):
AXL, CCNG2, VAC14, LGMN, MICOS10-NBL1, RAB40A, ACTR1B, AZIN1, ACTG1, ZKSCAN8, TMEM177, PI4K2A, POFUT3, CTD-2132N18.3, MTMR3, RBM5, DYRK1B, DAGLB, SELENON, ZSWIM6, PRELID1P1, SURF1, RP11-574F21.3, TTC21A, FARP1,
SLC35E2B, TRIOBP, KAT5, ZKSCAN7, ZNF19, RNF41, TMEM160, PELI3, RALY, RETREG3, SLC38A7, NBPF1, TICAM2, PTGES3L-AARSD1, AURKB, PAQR8, PARP15, THRAP3, TPCN2, SMARCC2, CDKN2B, SGK1, LYSMD4, SLC25A42, ANKRD20A2P,
FNIP1, OXCT2P1, ANKRD13A, CTC1, PIGS, ARF5, FUOM, CCDC121, CRMP1, ABHD14A-ACY1, BLTP2, RP11-1277A3.2, PALB2, RABAC1, RCN1P2, ERCC3, ZNF8-ERVK3-1, POF1B, DAAM1, ALDH5A1, GPRASP2, CTD-2207O23.12, TRIM45, DISC1, AP000295.9,
SEMA4F, ZNF627, CCN1, RP11-468E2.2, ZDHHC12, AL513412.1, CCDC97, RELL2, NF2, CYB561D1, WNT2B, SLC2A8, PALM2AKAP2, COQ8A, TM4SF19, RBM12, CERCAM, GRK6, UBTF, NUDT18, SPATA31H1, SEC14L1, ZNF587B, GUCD1, VAMP2,
ZNF625, EEF1A1, LCA5, NRIP2, NCAPD2, RP13-1032I1.10, GRAMD1C, IGF2BP2, FAM217B, CSRNP2, SERTAD4, RBCK1, SYNRG, ZSWIM1, SPICE1, ZNF564, ANKFY1, ARHGEF18, SLITRK6, NRROS, ESPL1, AC112497.1, ACTB, SMIM3, FAM86B1,
SNX9, ANKRD45, TMEM43, FLCN, VIPAS39, CTTNBP2, FRS3, RTL10, ZXDB, TRAPPC1, CDC37L1, MMS19, SANBR, TUFT1, CIT, EXOSC10, ID3, ZNF160, NME1, SH2D5, INO80B-WBP1, PODXL, TUBA1A, CD99P1, ZNF653,
PTGR3, ARL17A, SRCAP, OXA1L, QARS, HNRNPUL2-BSCL2, BLOC1S5-TXNDC5, ZYX, ALOX12, PIGT, AC007192.4, FZD2, PXMP4, RAB3GAP2, AMDHD2, POC1B-GALNT4, EEF2KMT, FITM2, CNPPD1, DDT, CH507-9B2.1, PRAG1, MRPL10, URM1, TSPYL4,
TMEM223, ATG2A, CDC16, SLC35D2, LIMK1, EEF2, FAAP100, TBC1D22B, CYP3A5, SPIN3, SLC35E2A, ZBTB47, TLCD4-RWDD3, ZNF285, JMJD1C, PTPN9, PER1, GPS2, BDNF, DPYSL3, SYMPK, RPSA, POLL, LIG1, ARID4A,
SLC46A3, WDR37, SYP, TMTC4, DLST, RP11-49K24.6, AC026348.1, ZSWIM3, SELENBP1, CEP120, HNRNPA1L2, RP11-529K1.3, ZNF445, RNF185, ZNF623, ZCCHC8, DELE1, KDM3B, CDAN1, RP3-461F17.3, EEF1A1P5, CIRBP, BAG4, ZNF839, ZFYVE26,
SGSM3, NME1-NME2, PLAC8, TSC22D3, PMS2P7, DUXAP9, SPECC1, CEP68, CLPTM1, GPRASP3, AGAP5, ARFGAP2, RPL8, MIR1915HG, TSPYL3, LRRC37A16P, NDST2, ERCC2, DDX42, BCKDHA, ATP9B, MAMSTR, SFXN2, C21orf58, RP11-111K18.1
